Organism: Homo sapiens
Source: CM4AI KOLF21J CRISPRi Gene Perturbation Atlas, Harmonizome

Up-regulated genes (310):
ABCA2, ABCC3, ABCC8, ABCC9, ACP4, ACTL8, ADCK5, ADRA1D, ADRA2B, AIPL1, AKAP13, AKAP3, AKR1D1, ALDH1L1, ALPK1, AMIGO1, ANKRD55, ANKRD65, ANXA9, APOH, APOLD1, ARHGAP26, ARHGDIG, ARHGEF9, ASPG,
ASPSCR1, ATCAY, ATG4B, ATOH1, ATP13A4, ATP13A5, ATXN7, AWAT1, AZGP1, BARHL2, BLTP2, BMP8A, BTNL2, C16orf86, C1orf122, C1orf210, CABP7, CBY3, CCDC152, CCDC184, CCL27, CD160, CD5, CDHR5, CDKL4,
CDNF, CDS1, CEP41, CHD8, CHKA, CHRNG, CLCA1, CLCN6, CLEC4C, CLEC4D, CLEC6A, CLPSL1, CLRN1, COL8A2, CORO1C, CPNE4, CR1, CREB3L3, CRIP1, CSE1L, CTXND1, DAND5, DAPL1, DBH, DCLK3,
DDX4, DEGS2, DNAAF8, DNAJC5G, DPP6, DPPA4, DPRX, DYNC2LI1, EBF3, EGFLAM, ENPP3, EPB41L4B, EPHB2, F10, FABP12, FAM131C, FAM151A, FAM178B, FAM186B, FAM90A1, FER1L6, FGFBP1, FHL5, FPR3, FXYD2,
GABRA1, GABRB2, GABRQ, GABRR1, GAD1, GCH1, GDPD4, GGTA1, GLG1, GNGT2, GNL3L, GOLGA8H, GPAT3, GPNMB, GPR85, GRIK2, GRIN1, GRM6, H2AC1, H2BC8, HEATR5A, HERPUD1, HIC1, HIPK4, HRH4,
HTRA4, HUS1B, ICA1L, ICAM4, IFI27, IFI6, IFIT2, IGSF22, IGSF23, IL12RB1, INHA, INSYN1, IQCN, ITGA2B, ITLN2, KAT2A, KBTBD4, KCNT1, KIF20B, KIF2B, KITLG, KLF9, KLHL1, KLHL31, KLK11,
KLK8, KRT222, KYNU, LAMP2, LCLAT1, LDLRAD2, LEPROTL1, LOC124906010, LRAT, LRRIQ3, LRTM2, LSM14A, LURAP1L, LY6S, LZTS2, MAGIX, MAP2K1, MDN1, MED9, MEP1A, METTL1, MMP19, MREG, MROH9, MRPS10,
MRRF, MSN, MTMR1, MYH3, NCAM1, NEK5, NFATC1, NIBAN3, NLRP3, NOD2, NOXRED1, NPIPA7, NPIPB8, NR2C1, NUDT17, NUP43, NYAP2, OASL, ODF1, OR2A14, OR2A5, OR2B6, OR7C1, OTX1, OXER1,
PANK4, PAX5, PCDHA3, PCDHGB1, PDE1B, PDK1, PDSS2, PEX11A, PEX16, PGM5, PIK3C2G, PLAAT4, PLAUR, PLCZ1, PLSCR5, POGLUT1, POLR1A, PPP1R14C, PPY, PRG4, PSD4, PTGDR, PTH, PTK7, PUM2,
R3HDM1, RAMP3, RAP2B, RBM24, REN, REP15, RERGL, RFTN1, RGPD5, RGS4, RHCG, RHOH, RHOXF2B, RHPN2, RNF121, ROBO4, ROR1, RPUSD4, RSPH10B, RUNDC3B, RUNX3, SATB2, SBSPON, SCART1, SCNN1B,
SEMG1, SERPINE3, SFTA2, SFTPD, SGTB, SIPA1L2, SLA2, SLC10A4, SLC10A6, SLC22A4, SLC30A2, SLC34A2, SLC39A4, SLC47A2, SLC51B, SLCO6A1, SLIT2, SMAP1, SNX13, SOWAHB, SOWAHD, SPACA9, SPDYE6, SPOCK2, SRRM5,
STOML3, STYK1, SYCP1, TBATA, TBCK, TCN2, TERB1, TEX101, TEX52, TMEM150B, TMEM204, TMEM229B, TNS2, TOMM20L, TPH2, TRIP10, TTLL11, VEGFA, XRCC2, ZBED8, ZC3H11C, ZDHHC13, ZEB1, ZGLP1, ZMYND15,
ZNF214, ZNF331, ZNF367, ZNF503, ZNF578, ZNF654, ZNF774, ZNF837, ZPBP, ZSCAN30

Silenced gene: PPP1R37
